# LJP008 HT29 24H-entinostat-0.12

Organism: Homo sapiens
Source: Enrichr library LINCS L1000 Chem Pert
Set type: genes differentially expressed after treatment with a drug or compound
Resource: https://clue.io/

Up-regulated or higher (36):
GLRX, AQP1, GAA, TFPI, SOX4, KLHL9, PLA2G4A, PLAT, SRD5A1, KCNK1, CXCL14, TUBB2A, TIMP3, COL3A1, CRELD2, TUSC3, CLEC2B, SOCS2, NMU, GBP1, TSPAN4, TFPI2, CHIC2, GSTM3, SLC1A1,
SGK1, VAT1, H1-0, AKT3, GREM1, LOX, CITED2, HGF, TMEM47, MEF2A, FZD6

Down-regulated or lower (26):
NEFH, KRT15, LEF1, ICAM2, DNAJB6, TP53, PALLD, NME1, LTF, GTPBP8, GATA3, RPP38, TRAPPC2L, ADI1, CCND2, TPD52L1, ENPP2, TRIM29, EIF1AX, SEPTIN6, DNM1L, SFRP4, SERPINA3, DLK1, XIST,
KLK5
